# A549 FEDRATINIB 1ΜM 24H

Organism: Homo sapiens
Source: Enrichr library Sciplex Drug Perturbation Signatures 2025
Set type: genes differentially expressed after treatment with a drug or compound
Resource: https://jaspar.elixir.no/

Up-regulated or higher (497):
AAK1, ABCA1, ABHD12, ABL1, ABL2, ABTB3, ACAP2, ACSL3, ADD3, ADI1, ADNP, AFG2A, AGO3, AKAP12, AKIRIN1, AKR1C3, ALDH1A1, ALDH3A1, ALDH3A2, ALDH3B1, ANKRD11, ANKS1B, ANXA1, ANXA2, ANXA7,
APLP2, AQR, ARHGAP21, ARHGAP35, ARHGAP9, ARHGDIA, ARHGEF11, ARID2, ARRB2, ARSD, ASPM, ATAD2, ATF6, ATG13, ATRX, ATXN7L1, AVEN, BBS4, BCAP29, BMP1, BMPR1B, BMPR2, BPTF, BRAF, BRCA1,
BRWD1, BSG, C1QBP, C1RL, CA12, CADM1, CALR, CAMK2D, CAPNS1, CARHSP1, CBX1, CCDC91, CCNI, CCT7, CD151, CD63, CD81, CD9, CDC123, CDC25C, CDK17, CELSR2, CENPI, CEP128, CHCHD3,
CHD1, CKAP4, CLASP2, CLDN2, CLINT1, CLPTM1, CLSTN1, CLTB, CLTC, CLU, CNIH4, CNNM1, CNPY2, COA8, COG5, COL26A1, COL4A4, CPM, CTNNA1, CTPS1, CTSA, CTSD, CYBA, CYP20A1, DBF4B,
DCAKD, DCTN4, DDX17, DENND11, DEPDC1B, DERL2, DGKG, DHCR7, DHDDS, DHRS3, DIAPH1, DICER1, DIDO1, DIMT1, DLG1, DNAJA1, DNAJC7, DNAJC9, DNMT1, DOCK7, DPYSL2, DSG2, DST, DSTN, EIF3D,
EIF4E, EIF6, ELOVL1, ENAH, ENO1, EPHX1, ERC2, ERH, EXOC6B, EXT1, FADS2, FAF1, FAM168B, FAM234A, FAM53C, FARSB, FBXO34, FBXW8, FCHO2, FCHSD2, FCSK, FGFR1, FKRP, FOXK1, FTH1,
FTL, FUCA2, FUS, G6PC3, GALNT15, GANAB, GIT2, GJD3, GLG1, GLIS3, GNA13, GNAQ, GNAS, GNPDA1, GPC6, GRN, GULP1, H3-3B, HACD3, HELZ, HERC1, HEXA, HKDC1, HMGA2, HNRNPUL1,
HOOK3, HP1BP3, HSP90AA1, HSPB1, HSPD1, HSPH1, IFRD1, IFT56, IL6ST, IMMT, INPP4A, INPP5B, INTS2, INVS, IQGAP3, IRS1, ITCH, ITSN2, JADE2, JKAMP, JMJD1C, KAT6A, KDM4C, KEAP1, KIAA1328,
KIAA1549, KIF13B, KIF1B, KIF2A, KNL1, KPNB1, KRR1, KRT18, KRT8, LAMA5, LASP1, LBR, LGR4, LITAF, LMO7, LPCAT3, LRBA, LUC7L2, LYN, MACF1, MAGT1, MAML2, MAML3, MANBAL, MAP2K5,
MAP3K20, MAP4, MAP7, MAPKBP1, MAST4, MAVS, MBTD1, MED13, MELK, MFGE8, MGLL, MLLT3, MMAB, MON2, MORC4, MPHOSPH8, MRPL13, MRPL41, MTHFD1L, MUC5AC, MUSK, MYADM, MYH14, MYH9, MYO10,
MYO1B, MYO1D, MYO5A, MYOF, NAA35, NAP1L1, NBEA, NCAPG2, NCKAP1, NCOA2, NDUFV3, NEDD8, NEDD9, NEO1, NFATC2IP, NFE2L2, NFIA, NHLRC1, NIN, NOP53, NOTCH2, NPEPPS, NR3C1, NRAS, NRP1,
NSD2, NSMCE2, NT5C2, NT5DC1, NUP107, NUP93, NUSAP1, NXN, OIP5, ORC4, OXA1L, PAFAH1B1, PANK2, PAPOLG, PCDH9, PCM1, PCNX1, PCSK7, PCYOX1, PDE1C, PDE4D, PFN1, PHB1, PHC3, PHF20,
PHGDH, PHIP, PHLDB2, PHPT1, PIK3CA, PITPNA, PITPNC1, PLAA, PLD3, POLK, POLR2A, POLR2L, PPIL4, PPP2R2C, PPP2R5E, PPP6R2, PRAG1, PRKAG2, PROC, PRRC2A, PRRC2C, PRSS23, PSMA7, PTMS, PTPRA,
PTPRF, PUF60, RAB10, RAB11FIP3, RAB21, RAB22A, RAB27B, RABGAP1L, RAD51B, RAP1B, RASSF3, RBM20, RBM3, RBMS2, RBPJ, RELL1, REST, RHOG, RLIM, RNASE12, RNASEH1, RNF121, RNF181, RNF213, RNF217,
ROCK2, RPAP3, RPL12, RPL13A, RPL18, RPL28, RPL37, RPL37A, RPL38, RPL39, RPL4, RPL7A, RPLP0, RPLP1, RPLP2, RPS15, RPS16, RPS18, RPS2, RPS21, RPS23, RPS24, RPS29, RPS3, RPS4Y1,
RPS5, RPS6, RPS6KA3, S100A10, S100A4, SAMD4B, SAP130, SBF2, SBNO1, SCAF4, SCAF8, SCD, SEC61A1, SEC62, SEPTIN7, SERPINE1, SET, SETD2, SFTPA2, SGMS1, SH3PXD2A, SIPA1L1, SLC12A2, SLC19A1, SLC22A23,
SLC25A12, SLC75A1, SMYD3, SNRPA, SNTB2, SOAT1, SOS1, SPATA6L, SPIRE1, SPRED2, SPTBN1, SQSTM1, SREBF1, SRGAP2, SRSF1, SRSF7, SSH2, ST3GAL3, STAT1, STAT4, STAU1, STOM, STRBP, STT3B, SYMPK,
SYNE2, SYNGR2, TAF15, TBC1D16, TCF7L1, TFPI2, TGFB2, THRAP3, TIAM2, TKT, TMBIM6, TMED7, TMEM131, TMEM135, TMEM223, TMEM245, TMPO, TNKS, TOP2A, TP53BP2, TRERF1, TRIM28, TRIM66, TRPM7, TRRAP,
TSG101, TSKU, TSR3, TTC17, TTC3, TTC7B, TTF1, TUBD1, TYW1, UBB, UBE2B, UBE2D3, UBE2G2, UBE2H, UBE2Q2, UBL4A, UBR3, UBTF, UBXN4, UCHL1, ULK1, UQCRC1, USP37, UTRN, UTY,
VAPB, VGLL4, VPS54, VSIG10, WDFY1, WDR11, WDR62, WNK1, XPO6, XRCC5, YIF1B, ZBTB38, ZC3H18, ZFAND5, ZMYM5, ZMYND8, ZNF148, ZNF217, ZNF280D, ZNF644, ZXDC, ZZZ3

Down-regulated or lower (500):
HNF1A NLK ARIH1 ERC1 FOXP1 TSPAN14 SNX24 VPS72 CPNE4 FILIP1 HSPA9 CLIP2 RNF19A BCAS3 ANP32A VAC14 ACBD3 GATAD2A MIA3 RARS1 ATAD2B TRIR KYAT1 PLEKHH2 FRMD3
ZMIZ1 PSD3 LARP4 RILPL1 LRMDA FCGBP PAFAH1B2 LHFPL2 ETF1 POC1B UBE2E1 VPS35 RHBDF2 DNAJC16 KIRREL1 RBPMS PTPRS ZNF609 RHPN2 NAA25 PRR14L GPHN DGKH CADM2 AGAP1
AZIN1 LRPPRC DHX57 LIMD1 PTPRK MBTPS2 HIF1A ATXN2 TNFRSF10B DTNB MCM6 TOP1 TMEM117 EP400 LRIF1 MAPK9 DDX52 PUS7 EMC8 UBE2E2 PCDHB16 SIDT1 RBFOX3 COMMD1 TESC
KRT7 HMBOX1 TRAPPC9 R3HDM1 MACROD2 ADPGK USP48 ARRB1 PBRM1 ERBB2 PAPSS2 BAZ2B AGR2 DENND1B SFXN5 VASP PGAP1 ASAP2 KLF5 VMP1 KDM5B ELMO1 HEATR5B ARL4C GABRB3
KRT81 WDR82 ACTN4 MYO1E ARID4A TNFRSF1A SLC25A2 SSB BIRC6 FER AREG WDFY2 EPB41L2 STRN3 NHSL1 ESF1 DRC4 RAPH1 WWP1 BICD1 SPATS2L ABCC2 CLNS1A COPA AARS1
MGST3 SLC6A16 EIF5B TANC2 TGM2 MAPK14 GPR135 MCPH1 ZSWIM6 NQO1 TBC1D5 CHD3 TRAF3 SUCLG2 CCND1 WWTR1 LSG1 ETV6 DNPEP OSBP INTS8 AVL9 IGF2BP2 MAP3K14 FBXO17
CUEDC1 ABHD3 PIR TMTC2 MKLN1 TOPBP1 FAM20B ASH1L ZBTB20 AKAP10 LIMCH1 PDS5A TNFSF15 PDLIM5 OSBPL8 DDX56 TAOK3 EIF4G1 HSP90AB1 AHI1 NFX1 HMG20A ATP1B1 DIP2B GPCPD1
TBL1X POU2F1 PBX1 KMT2E FN1 HNRNPC NEMF MBD4 FBXL17 AKT2 METTL16 TAF2 KNTC1 GPRC5A HIP1 CRIM1 ANKRD17 CACNA2D1 ZNRF1 CHD4 CUX1 FAM107B SLC38A1 GSR GGA3
SREK1 AKR1C1 TPR KANSL1 NSFL1C NRG1 FAM222B FBXW11 LPP ARHGEF28 UBE2R2 WDHD1 MAP4K4 SETBP1 HNRNPU MYCBP2 RCOR1 SNX25 PON2 RARB BAIAP2L1 SYNRG PLAUR FMNL2 AKT3
PRPF4 SYT1 KRCC1 RRP1B TACC2 PLOD2 PDSS2 PKM RB1CC1 TM9SF3 ATXN1 ZCCHC7 AGTPBP1 ACACA ASAP1 RNF216 PPFIA1 CSGALNACT1 EHBP1 KYNU THSD7A TNRC6A LARS1 PRPF8 CACNA1D
DTD1 MPG NOSTRIN RBM25 MTUS1 PLPP1 FGB SEMA3C FBXO11 MLPH HNRNPD NLN CHMP4B TUBA1B N4BP2L2 NCOR2 TNS3 ZMYM2 ABCC4 E2F3 FANCA PDE10A PPP4R1 CD46 VDAC2
AP1S3 NR2C1 ASPH ANXA4 RORA CSNK2A2 PPM1G ERBB3 IQGAP2 EXOC4 RBBP8 TMC5 TOM1L1 OPA3 PTGR1 IGF2BP3 ABCC3 RAD21 UGDH STK32B ZKSCAN1 JUP CAPN2 NUP205 EVA1C
LSM14A SEPTIN9 KATNBL1 YBX3 EML4 TANK USP6NL COMT REPS1 PAPOLA PTPRJ NPAS2 MUC5B PTK2 CALD1 ANKRD44 GCC2 SCN8A BICC1 INPP4B PDXDC1 PCNX2 TNRC6B AGFG1 IGFBP3
TUBB LRRFIP2 SEMA4B BID SPPL2A PSME4 ANKIB1 MYO18A MYO19 FNDC3B IER3 PKP4 ACER3 ZNF207 TRIO CYP24A1 ARHGEF3 YWHAG OSBPL10 RBM39 PDIA6 AKAP9 PPARG PTPN4 C2CD5
FLNB EPS15 IQCB1 PKN2 SETX SESTD1 PLA2G4A DHX9 KANK2 ZFAND3 TET3 PRKCSH ARHGAP26 SLC38A2 SNX13 ITGB1 AK1 PCSK6 IST1 TP63 ECPAS SLK EIF4G3 CCAR1 DKK1
BRIP1 FOSL1 IARS2 PARD3B LARGE1 ACTG1 DOCK10 ZNF337 STK39 PDE7B IRS2 OPHN1 EBF1 HDLBP BAZ1A GMDS MORF4L1 ABI2 FGD6 PDE4B INTS9 STAT3 MCU SINHCAF OSMR
MTREX PTCD3 DGKD CNTN1 TCF12 MCFD2 PNPT1 KMT5B BRD4 CNTNAP3B SETDB1 XRN2 CSPP1 GRB2 SHANK2 UBE3C PACS1 SLC35F3 VEZT NPM1 DCAF6 USO1 EFNA5 GFPT1 TAGLN2
SHLD1 LLGL2 HSDL2 NCOA6 HNRNPL DIP2C TTC19 YIPF4 PSIP1 DUSP4 PMEPA1 KIF13A BAZ1B TMCC1 TBC1D14 AOPEP HYOU1 SLC25A13 TMOD3 ATP2B1 PFKP TTC39B HIPK2 GDNF NCOA3
AKR1B10 RSPO3 TASP1 RAB3GAP1 ADAM17 UNC13A TNPO1 PM20D1 MAP4K5 SLCO3A1 WWC1 PRKCA VPS13A CLTA MICAL2 CPEB4 SEPTIN6 PSMA4 AZIN2 ALDH2 TLN1 SPRED1 GOLGA4 TBC1D8 NCOR1
OTUD7B ATRN THSD4 TBX18 LARP1 CPLX2 SIPA1L3 MEGF9 CYRIB UTP6 ZNF638 RALGAPB FHIT LAMB1 SNRPD2 CPT1A SPATS2 FAM193A GRAMD1B SPOP ERBIN RAI14 NR6A1 THADA TBC1D22A
